Organism: Homo sapiens
Source: Enrichr library Old CMAP
Set type: genes differentially expressed after treatment with a drug or compound
Resource: http://www.broadinstitute.org/cmap/

Up-regulated or higher (100):
- ZW10 (zw10 kinetochore protein)
- CDK17 (cyclin dependent kinase 17)
- PP14571
- STMN1 (stathmin 1)
- RABGAP1L (RAB GTPase activating protein 1 like)
- HMGCS1 (3-hydroxy-3-methylglutaryl-CoA synthase 1)
- SOD2 (superoxide dismutase 2)
- PRLR (prolactin receptor)
- APOL2 (apolipoprotein L2)
- PIGN (phosphatidylinositol glycan anchor biosynthesis class N)
- RRAGD (Ras related GTP binding D)
- IFT25 (intraflagellar transport 25)
- LMAN1 (lectin, mannose binding 1)
- DDIT3 (DNA damage inducible transcript 3)
- UTP18 (UTP18 small subunit processome component)
- CEACAM6 (CEA cell adhesion molecule 6)
- KLHL25 (kelch like family member 25)
- PPM1F (protein phosphatase, Mg2+/Mn2+ dependent 1F)
- ZBTB14 (zinc finger and BTB domain containing 14)
- OGFOD2 (2-oxoglutarate and iron dependent oxygenase domain containing 2)
- PMS2P3 (PMS1 homolog 2, mismatch repair system component pseudogene 3)
- RIPK4 (receptor interacting serine/threonine kinase 4)
- EHBP1 (EH domain binding protein 1)
- MYL4 (myosin light chain 4)
- LAMA3 (laminin subunit alpha 3)
- POT1 (protection of telomeres 1)
- IFI6 (interferon alpha inducible protein 6)
- NFRKB (nuclear factor related to kappaB binding protein)
- FCF1 (FCF1 rRNA-processing protein)
- ANKFY1 (ankyrin repeat and FYVE domain containing 1)
- MET (MET proto-oncogene, receptor tyrosine kinase)
- OSMR (oncostatin M receptor)
- CDC14B (cell division cycle 14B)
- IFIT5 (interferon induced protein with tetratricopeptide repeats 5)
- POLR1HASP (POLR1H antisense, pseudogene)
- GPC4 (glypican 4)
- TSPAN1 (tetraspanin 1)
- CHKB (choline kinase beta)
- NXN (nucleoredoxin)
- ESRRA (estrogen related receptor alpha)
- MINDY3 (MINDY lysine 48 deubiquitinase 3)
- ANP32A-IT1 (ANP32A intronic transcript 1)
- GNAO1 (G protein subunit alpha o1)
- PARD6B (par-6 family cell polarity regulator beta)
- TMT1A (thiol methyltransferase 1A)
- CASP8 (caspase 8)
- OTUD4 (OTU deubiquitinase 4)
- APBB3 (amyloid beta precursor protein binding family B member 3)
- RPL10 (ribosomal protein L10)
- HNMT (histamine N-methyltransferase)
- ESR1 (estrogen receptor 1)
- SPTLC2 (serine palmitoyltransferase long chain base subunit 2)
- IL17RA (interleukin 17 receptor A)
- LZTS3 (leucine zipper tumor suppressor family member 3)
- IFIT1 (interferon induced protein with tetratricopeptide repeats 1)
- PDE3B (phosphodiesterase 3B)
- PSD3 (pleckstrin and Sec7 domain containing 3)
- GGA3 (golgi associated, gamma adaptin ear containing, ARF binding protein 3)
- SAP30 (Sin3A associated protein 30)
- IRF9 (interferon regulatory factor 9)
- SMG7 (SMG7 nonsense mediated mRNA decay factor)
- ALCAM (activated leukocyte cell adhesion molecule)
- LPIN1 (lipin 1)
- AK2 (adenylate kinase 2)
- MPPE1 (metallophosphoesterase 1)
- PCSK6 (proprotein convertase subtilisin/kexin type 6)
- TBCD (tubulin folding cofactor D)
- ABCA2 (ATP binding cassette subfamily A member 2)
- TPST2 (tyrosylprotein sulfotransferase 2)
- NMT2 (N-myristoyltransferase 2)
- LGALS3BP (galectin 3 binding protein)
- APLP2 (amyloid beta precursor like protein 2)
- SIX2 (SIX homeobox 2)
- CASP2 (caspase 2)
- PARP12 (poly(ADP-ribose) polymerase family member 12)
- S100A8 (S100 calcium binding protein A8)
- CENPO (centromere protein O)
- TMEM80 (transmembrane protein 80)
- ITSN1 (intersectin 1)
- SCAPER (S-phase cyclin A associated protein in the ER)
- FLOT1 (flotillin 1)
- REPS1 (RALBP1 associated Eps domain containing 1)
- PIP5K1A (phosphatidylinositol-4-phosphate 5-kinase type 1 alpha)
- IFI27 (interferon alpha inducible protein 27)
- SERPINA1 (serpin family A member 1)
- PDCD2 (programmed cell death 2)
- KLF4 (KLF transcription factor 4)
- GLUD2 (glutamate dehydrogenase 2)
- QKI (QKI, KH domain containing RNA binding)
- NFYA (nuclear transcription factor Y subunit alpha)
- TUBA4B (tubulin alpha 4b)
- IFITM1 (interferon induced transmembrane protein 1)
- FKBP5 (FKBP prolyl isomerase 5)
- RER1 (retention in endoplasmic reticulum sorting receptor 1)
- ZNF573 (zinc finger protein 573)
- MCM5 (minichromosome maintenance complex component 5)
- ISG15 (ISG15 ubiquitin like modifier)
- SP110 (SP110 nuclear body protein)
- TSPAN9 (tetraspanin 9)
- H2AX (H2A.X variant histone)

Down-regulated or lower (100):
- ABLIM3 (actin binding LIM protein family member 3)
- ADRA2C (adrenoceptor alpha 2C)
- AFF4 (ALF transcription elongation factor 4)
- ALG12 (ALG12 alpha-1,6-mannosyltransferase)
- ARHGEF26 (Rho guanine nucleotide exchange factor 26)
- ARID3B (AT-rich interaction domain 3B)
- BAHD1 (bromo adjacent homology domain containing 1)
- BCL9 (BCL9 transcription coactivator)
- BTF3P11 (basic transcription factor 3 pseudogene 11)
- C14orf132 (chromosome 14 open reading frame 132)
- C1orf216 (chromosome 1 open reading frame 216)
- CA11 (carbonic anhydrase 11 (inactive))
- CAMTA2 (calmodulin binding transcription activator 2)
- CDK20 (cyclin dependent kinase 20)
- CEP170B (centrosomal protein 170B)
- CGREF1 (cell growth regulator with EF-hand domain 1)
- CIC (capicua transcriptional repressor)
- CISH (cytokine inducible SH2 containing protein)
- CLPP (caseinolytic mitochondrial matrix peptidase proteolytic subunit)
- CLSPN (claspin)
- CORT (cortistatin)
- CRELD1 (CRELD disulfide isomerase 1)
- CRYBG3 (crystallin beta-gamma domain containing 3)
- CTNNBIP1 (catenin beta interacting protein 1)
- CUL9 (cullin 9)
- CWC25 (CWC25 spliceosome associated protein)
- DDX31 (DEAD-box helicase 31)
- DHRS3 (dehydrogenase/reductase 3)
- DRAP1 (DR1 associated protein 1)
- DRC8 (dynein regulatory complex subunit 8)
- ENTPD5 (ectonucleoside triphosphate diphosphohydrolase 5)
- EPPK1 (epiplakin 1)
- F3 (coagulation factor III, tissue factor)
- FAM110B (family with sequence similarity 110 member B)
- FAM53B (family with sequence similarity 53 member B)
- FKBP10 (FKBP prolyl isomerase 10)
- FLCN (folliculin)
- FMO4 (flavin containing dimethylaniline monoxygenase 4)
- FRAT1 (FRAT regulator of Wnt signaling pathway 1)
- FURIN (furin, paired basic amino acid cleaving enzyme)
- FYCO1 (FYVE and coiled-coil domain autophagy adaptor 1)
- GBP2 (guanylate binding protein 2)
- GTF2A1 (general transcription factor IIA subunit 1)
- GUCY1B2 (guanylate cyclase 1 soluble subunit beta 2 (pseudogene))
- H2BC10 (H2B clustered histone 10)
- KCNN4 (potassium calcium-activated channel subfamily N member 4)
- LINC01963 (long independently transcribed non-coding RNA 1963)
- LOC100272228
- LOC100287025
- LOC100288941
- LOC257152
- LOC390998
- LOXL1 (lysyl oxidase like 1)
- LZTR1 (leucine zipper like post translational regulator 1)
- MBOAT2 (membrane bound glycerophospholipid O-acyltransferase 2)
- MYBBP1A (MYB binding protein 1a)
- NEAT1 (nuclear paraspeckle assembly transcript 1)
- NES (nestin)
- NOCT (nocturnin)
- NUDT2 (nudix hydrolase 2)
- PARPBP (PARP1 binding protein)
- PCBP4 (poly(rC) binding protein 4)
- PCDHA9 (protocadherin alpha 9)
- PLAC8 (placenta associated 8)
- PRICKLE3 (prickle planar cell polarity protein 3)
- PRPH (peripherin)
- PTDSS2 (phosphatidylserine synthase 2)
- RAB3A (RAB3A, member RAS oncogene family)
- RAB3IL1 (RAB3A interacting protein like 1)
- RAC3 (Rac family small GTPase 3)
- RGS19 (regulator of G protein signaling 19)
- RHPN1-AS1 (RHPN1 antisense RNA 1)
- RPS6KA4 (ribosomal protein S6 kinase A4)
- SCAMP5 (secretory carrier membrane protein 5)
- SCML2 (Scm polycomb group protein like 2)
- SEMA4A (semaphorin 4A)
- SETD1B (SET domain containing 1B, histone lysine methyltransferase)
- SGTA (small glutamine rich tetratricopeptide repeat co-chaperone alpha)
- SIRT6 (sirtuin 6)
- SLC12A5 (solute carrier family 12 member 5)
- SLC67A1 (solute carrier family 67 member 1)
- SUZ12P1 (SUZ12 pseudogene 1)
- SYCP2 (synaptonemal complex protein 2)
- TBL3 (transducin beta like 3)
- THRAP3 (thyroid hormone receptor associated protein 3)
- TRMT2A (tRNA methyltransferase 2A)
- TUBA3C (tubulin alpha 3c)
- TUBA3D (tubulin alpha 3d)
- USP27X (ubiquitin specific peptidase 27 X-linked)
- USP6NL (USP6 N-terminal like)
- VAX2 (ventral anterior homeobox 2)
- WDCP (WD repeat and coiled coil containing)
- WDR25 (WD repeat domain 25)
- XAB2 (XPA binding protein 2)
- ZBTB39 (zinc finger and BTB domain containing 39)
- ZC3H3 (zinc finger CCCH-type containing 3)
- ZDHHC18 (zDHHC palmitoyltransferase 18)
- ZMYM3 (zinc finger MYM-type containing 3)
- ZNF253 (zinc finger protein 253)
- ZNF574 (zinc finger protein 574)

Set: neostigmine bromide-5335
